7d CLT
Rattus norvegicus, Enrichr library TG GATES 2020

Set type: genes differentially expressed in rat or human cells and tissues after a compound
Resource: https://toxico.nibiohn.go.jp/english/

Genes (82):
- Ednra (endothelin receptor type A)
- Lpin2 (lipin 2)
- Slfn3 (schlafen 3)
- Aqp11 (aquaporin 11)
- Arl4a (ARF like GTPase 4A)
- RT1-CE16 (RT1 class I, locus CE16)
- Slc2a5 (solute carrier family 2 member 5)
- Ptgis (prostaglandin I2 synthase)
- Klrg1 (killer cell lectin like receptor G1)
- Acsf2 (acyl-CoA synthetase family member 2)
- Acyp2 (acylphosphatase 2)
- Cimap1b (ciliary microtubule associated protein 1B)
- Bcl6 (BCL6, transcription repressor)
- Sbf1 (SET binding factor 1)
- Gldc (glycine decarboxylase)
- Pdcd4 (programmed cell death 4)
- Cyfip2 (cytoplasmic FMR1 interacting protein 2)
- Tfpi (tissue factor pathway inhibitor)
- Me1 (malic enzyme 1)
- Fabp2 (fatty acid binding protein 2)
- Arhgef3 (Rho guanine nucleotide exchange factor 3)
- Wfdc21 (WAP four-disulfide core domain 21)
- Myc (MYC proto-oncogene, bHLH transcription factor)
- Mest (mesoderm specific transcript)
- Tsx (testis specific X-linked gene)
- Cyp3a9 (cytochrome P450, family 3, subfamily a, polypeptide 9)
- Cyp4a3 (cytochrome P450, family 4, subfamily a, polypeptide 3)
- Acss2 (acyl-CoA synthetase short-chain family member 2)
- Parp14 (poly (ADP-ribose) polymerase family, member 14)
- Irf1 (interferon regulatory factor 1)
- Znrf3 (zinc and ring finger 3)
- Rell1 (RELT-like 1)
- Hspa4l (heat shock protein family A (Hsp70) member 4 like)
- Clec2d2l2 (C-type lectin domain family 2 member D2 like 2)
- Prmt2ip (PRMT2 interacting protein)
- Stxbp6 (syntaxin binding protein 6)
- Mme (membrane metallo-endopeptidase)
- Hes1 (hes family bHLH transcription factor 1)
- Mlc1 (modulator of VRAC current 1)
- Ddit4 (DNA-damage-inducible transcript 4)
- Nceh1 (neutral cholesterol ester hydrolase 1)
- Sds (serine dehydratase)
- Phlda3 (pleckstrin homology-like domain, family A, member 3)
- Jade1 (jade family PHD finger 1)
- Ca2 (carbonic anhydrase 2)
- Lurap1l (leucine rich adaptor protein 1-like)
- Palm2akap2 (PALM2 and AKAP2 fusion)
- Irs3 (insulin receptor substrate 3)
- Prox1 (prospero homeobox 1)
- Tusc3 (tumor suppressor candidate 3)
- Bcor (BCL6 co-repressor)
- Pik3ap1 (phosphoinositide-3-kinase adaptor protein 1)
- Epha3 (Eph receptor A3)
- Crat (carnitine O-acetyltransferase)
- Eef1akmt2 (EEF1A lysine methyltransferase 2)
- Tmem9 (transmembrane protein 9)
- RPS4L
- Slc25a10 (solute carrier family 25 member 10)
- Bckdhb (branched chain keto acid dehydrogenase E1 subunit beta)
- Ugt2b34l1 (UDP glucuronosyltransferase 2 family, polypeptide B34 like 1)
- Slc9a9 (solute carrier family 9 member A9)
- Ccnd1 (cyclin D1)
- Skil (SKI-like proto-oncogene)
- Efna5 (ephrin A5)
- Cep170 (centrosomal protein 170)
- Fabp5 (fatty acid binding protein 5)
- Crot (carnitine O-octanoyltransferase)
- Gas5 (growth arrest specific 5)
- Scrn1 (secernin 1)
- Spink1 (serine peptidase inhibitor, Kazal type 1)
- Gsta3 (glutathione S-transferase alpha 3)
- Arhgef26 (Rho guanine nucleotide exchange factor 26)
- Plekhb1 (pleckstrin homology domain containing B1)
- Ripk2 (receptor-interacting serine-threonine kinase 2)
- Elovl6 (ELOVL fatty acid elongase 6)
- Chka (choline kinase alpha)
- Tle1 (TLE family member 1, transcriptional corepressor)
- Nfyb (nuclear transcription factor Y subunit beta)
- Ethe1 (ETHE1, persulfide dioxygenase)
- Zfp869 (zinc finger protein 869)
- Map7d1 (MAP7 domain containing 1)
- Kin (Kin17 DNA and RNA binding protein)
